# hydrocotarnine

Organism: Homo sapiens
Source: DSigDB
Evidence: expression signature from Connectivity Map microarrays

Down in HL60 cells (29):
- CD46 (CD46 molecule)
- RIOK3 (RIO kinase 3)
- PRKAR1A (protein kinase cAMP-dependent type I regulatory subunit alpha)
- SLC2A14 (solute carrier family 2 member 14)
- HSPA13 (heat shock protein family A (Hsp70) member 13)
- INSIG1 (insulin induced gene 1)
- HNRNPH1 (heterogeneous nuclear ribonucleoprotein H1)
- NXT2 (nuclear transport factor 2 like export factor 2)
- COPA (coat protein complex I subunit alpha)
- CYP51A1 (cytochrome P450 family 51 subfamily A member 1)
- LRRD1 (leucine rich repeats and death domain containing 1)
- SRSF1 (serine and arginine rich splicing factor 1)
- RAB5A (RAB5A, member RAS oncogene family)
- MIR612 (microRNA 612)
- WSB1 (WD repeat and SOCS box containing 1)
- DHCR7 (7-dehydrocholesterol reductase)
- MBNL1 (muscleblind like splicing regulator 1)
- NEAT1 (nuclear paraspeckle assembly transcript 1)
- SLC2A3 (solute carrier family 2 member 3)
- ACLY (ATP citrate lyase)
- YWHAZ (tyrosine 3-monooxygenase/tryptophan 5-monooxygenase activation protein zeta)
- ITGA4 (integrin subunit alpha 4)
- CLIC4 (CLIC family member 4)
- CXCL8 (C-X-C motif chemokine ligand 8)
- SQLE (squalene epoxidase)
- TMED2 (transmembrane p24 trafficking protein 2)
- CD300A (CD300a molecule)
- ACTR2 (actin related protein 2)
- GLUL (glutamate-ammonia ligase)

Up in HL60 cells (5):
- MMP1 (matrix metallopeptidase 1)
- RPL38 (ribosomal protein L38)
- S100A12 (S100 calcium binding protein A12)
- S100A8 (S100 calcium binding protein A8)
- S100A9 (S100 calcium binding protein A9)

Up in MCF7 cells (4):
IRF9, IFITM1, IFIT1, OAS1

Up in PC3 cells (4):
- LINC00273 (long independently transcribed non-coding RNA 273)
- GNL3L (G protein nucleolar 3 like)
- ZNF652 (zinc finger protein 652)
- ATM (ATM serine/threonine kinase)
